Organism: Homo sapiens
Source: Enrichr library LINCS L1000 Chem Pert
Set type: genes differentially expressed after treatment with a drug or compound
Resource: https://clue.io/

Up-regulated or higher (46):
CXCR4, ADCY2, FOXM1, MTCL1, HLA-DRA, ASRGL1, HUS1, FBXO11, RNF167, PROS1, DYNC1LI2, TMEM230, DBP, PLXNA1, SLC22A1, FBXW10B, PRX, C2CD5, SOD2, SLC27A3, VEGFA, SERPINB13, CDC14B, CYP1A2, ATP2C1,
SRC, CTNNAL1, GALR1, TBC1D1, SOX11, SPINK2, TXNRD1, GTPBP8, ATN1, IGHM, ITGB1BP1, ANGPT2, DENND3, MRM2, CYP2W1, MYCBP, ITGA2, ENPP1, MAPKBP1, H2BC8, LOC339290

Down-regulated or lower (14):
- ABCA5 (ATP binding cassette subfamily A member 5)
- ADRB3 (adrenoceptor beta 3)
- AGRN (agrin)
- C6orf62 (chromosome 6 open reading frame 62)
- CADM4 (cell adhesion molecule 4)
- CD86 (CD86 molecule)
- CIB2 (calcium and integrin binding family member 2)
- DPY19L2P2 (DPY19L2 pseudogene 2)
- ELP5 (elongator acetyltransferase complex subunit 5)
- GATA3 (GATA binding protein 3)
- KNOP1 (lysine rich nucleolar protein 1)
- PVR (PVR cell adhesion molecule)
- RRN3 (RNA polymerase I transcription factor RRN3)
- SPEN (spen family transcriptional repressor)

Gene set: CPC006 MCF7 24H-lde225 (nvp-lde225)-10.0
